Pentoxifylline_NCI-H596
Homo sapiens, Harmonizome dataset Tahoe Therapeutics Tahoe 100M Perturbation Atlas

Pentoxifylline perturbation in NCI-H596 cell line (Tahoe Therapeutics)

Set type: drug perturbation
Association: gene-drug perturbation associations by differential expression of gene following drug perturbation
Measurement: gene expression by RNA-seq

Increased expression (100):
- HSP90B1 (heat shock protein 90 beta family member 1)
- GBE1 (1,4-alpha-glucan branching enzyme 1)
- P4HB (prolyl 4-hydroxylase subunit beta)
- FTH1 (ferritin heavy chain 1)
- NDRG1 (N-myc downstream regulated 1)
- CD109 (CD109 molecule)
- LOC112694756 (uncharaterized LOC112694756)
- CUX1 (cut like homeobox 1)
- SRSF11 (serine and arginine rich splicing factor 11)
- CTNNA1 (catenin alpha 1)
- PSME4 (proteasome activator subunit 4)
- EGR1 (early growth response 1)
- CDC42BPA (CDC42 binding protein kinase alpha)
- EIF3A (eukaryotic translation initiation factor 3 subunit A)
- CTBP2 (C-terminal binding protein 2)
- GFPT1 (glutamine--fructose-6-phosphate transaminase 1)
- HLA-B (major histocompatibility complex, class I, B)
- MYCBP2 (MYC binding protein 2)
- EEF1G (eukaryotic translation elongation factor 1 gamma)
- HIPK2 (homeodomain interacting protein kinase 2)
- SETD5 (SET domain containing 5)
- SCD (stearoyl-CoA desaturase)
- RAD23B (RAD23 nucleotide excision repair protein B)
- MBD5 (methyl-CpG binding domain protein 5)
- PDE4D (phosphodiesterase 4D)
- MSI2 (musashi RNA binding protein 2)
- SMYD3 (SET and MYND domain containing 3)
- PTPRN2 (protein tyrosine phosphatase receptor type N2)
- CMIP (c-Maf inducing protein)
- PDIA3 (protein disulfide isomerase family A member 3)
- CALU (calumenin)
- UBR4 (ubiquitin protein ligase E3 component n-recognin 4)
- PPP2R2A (protein phosphatase 2 regulatory subunit Balpha)
- HSPA5 (heat shock protein family A (Hsp70) member 5)
- PTPRJ (protein tyrosine phosphatase receptor type J)
- HUWE1 (HECT, UBA and WWE domain containing E3 ubiquitin protein ligase 1)
- WDR43 (WD repeat domain 43)
- NHSL1 (NHS like 1)
- RSRC2 (arginine and serine rich coiled-coil 2)
- STAG2 (STAG2 cohesin complex component)
- TPI1 (triosephosphate isomerase 1)
- SLC38A2 (solute carrier family 38 member 2)
- SLC25A37 (solute carrier family 25 member 37)
- NAV2 (neuron navigator 2)
- RPL23 (ribosomal protein L23)
- MAML2 (mastermind like transcriptional coactivator 2)
- BIRC6 (baculoviral IAP repeat containing 6)
- IFRD1 (interferon related developmental regulator 1)
- PUM2 (pumilio RNA binding family member 2)
- PLEKHA5 (pleckstrin homology domain containing A5)
- KYNU (kynureninase)
- NUFIP2 (nuclear FMR1 interacting protein 2)
- RICTOR (RPTOR independent companion of MTOR complex 2)
- NBEAL1 (neurobeachin like 1)
- CDK17 (cyclin dependent kinase 17)
- SAR1A (secretion associated Ras related GTPase 1A)
- RBM39 (RNA binding motif protein 39)
- PDCD10 (programmed cell death 10)
- ACBD6 (acyl-CoA binding domain containing 6)
- PGK1 (phosphoglycerate kinase 1)
- NKD1 (NKD inhibitor of Wnt signaling pathway 1)
- REV3L (REV3 like, DNA directed polymerase zeta catalytic subunit)
- BABAM2 (BRISC and BRCA1 A complex member 2)
- EFNA5 (ephrin A5)
- MEIS2 (Meis homeobox 2)
- HSPA9 (heat shock protein family A (Hsp70) member 9)
- PSD3 (pleckstrin and Sec7 domain containing 3)
- OSBPL8 (oxysterol binding protein like 8)
- JMJD1C (jumonji domain containing 1C)
- SEMA3A (semaphorin 3A)
- MBNL2 (muscleblind like splicing regulator 2)
- AP2B1 (adaptor related protein complex 2 subunit beta 1)
- RAD51B (RAD51 paralog B)
- AKAP12 (A-kinase anchoring protein 12)
- COPA (coat protein complex I subunit alpha)
- HDLBP (high density lipoprotein binding protein)
- H1-0 (H1.0 linker histone)
- PHF21A (PHD finger protein 21A)
- AHNAK (AHNAK nucleoprotein)
- SLC38A1 (solute carrier family 38 member 1)
- NLGN1 (neuroligin 1)
- ROBO2 (roundabout guidance receptor 2)
- DST (dystonin)
- ZNRF3 (zinc and ring finger 3)
- UGCG (UDP-glucose ceramide glucosyltransferase)
- BRAF (B-Raf proto-oncogene, serine/threonine kinase)
- HSPD1 (heat shock protein family D (Hsp60) member 1)
- GPC6 (glypican 6)
- PITPNC1 (phosphatidylinositol transfer protein cytoplasmic 1)
- RORA (RAR related orphan receptor A)
- CYB5R3 (cytochrome b5 reductase 3)
- EIF5B (eukaryotic translation initiation factor 5B)
- INTS6 (integrator complex subunit 6)
- CALR (calreticulin)
- SGIP1 (SH3GL interacting endocytic adaptor 1)
- LDHA (lactate dehydrogenase A)
- CDH11 (cadherin 11)
- IMMP2L (inner mitochondrial membrane peptidase subunit 2)
- VPS53 (VPS53 subunit of GARP complex)
- TIMP3 (TIMP metallopeptidase inhibitor 3)

Decreased expression (100):
EGFR, ERO1A, LRP1B, IFIT2, ASPH, TPT1, MAML3, RPS6, DCBLD2, LAMA4, CALM2, HSP90AA1, RPS8, RACK1, HNRNPH1, RPL35A, RPS23, RPLP2, RPL12, RPL15, UBR5, NPEPPS, RBPJ, TRIO, NR3C1,
WAC, STC1, POLR2A, NT5C3A, HSP90AB1, CAMTA1, CD55, RPLP0, RPS27A, JARID2, ELL2, MED13L, YBX3, UBE2D3, S100A9, PTMA, RPL5, ANKRD17, OGA, DSCAM, EIF1, NUCKS1, HNRNPA2B1, TBC1D22A, RTN4,
FNDC3B, ATP1B1, PABPC1, TMEM123, RPL37A, ARID4B, PARD3, YTHDC1, ARIH1, EIF4G2, NF1, DYRK1A, CNOT2, ENO1, CANX, RPS16, CDH13, DDIT4, ADAM9, PHIP, FOXJ3, RPL34, LOC102724023, RERE, PPP3CA,
PM20D1, RPL27A, SPAG9, EPS8, RPLP1, ANKRD12, RPL7A, ZCCHC7, GPRC5A, EGLN1, SLTM, RPS12, BMPR2, NBEA, RAB3GAP1, ERRFI1, LUC7L3, S100A6, AFF4, RNF145, NFAT5, SMAD3, RPL11, RLF, ATP2B1
